Gene set: CD28
Species: Homo sapiens
Database: Enrichr library LINCS L1000 CRISPR KO Consensus Sigs
Set type: genes differentially expressed after knockdown, knockout, mutation or overexpression of the named gene
Resource: https://maayanlab.cloud/sigcom-lincs/#/Download

Up-regulated or higher (246):
HNRNPUL1, LTBP2, VPS45, NCF2, TJP2, TNFAIP3, LPL, GPR183, LAMP3, YWHAZ, NNT, LBH, PGGHG, CYP1A1, LAPTM4B, NCAPD2, POP5, SCGB1A1, USP18, MAGEA3, BCL2A1, CXCL13, GNAS, NEDD9, PRKCA,
TPX2, IL27RA, MED6, RPS5, BCAS3, SFTPA2, FXYD5, FOXG1, CAPNS1, F8, SH3BP4, CASP10, MAL, PRPF8, ACKR3, PLS3, TRIM29, MACF1, SLC5A6, KDM3A, EPN2, BPHL, AKT3, FOSL2, ADM,
CALB1, BPIFA1, ATF6, ADAMTS5, SSR1, RAB6A, PCBP4, IL2RB, PSME4, PRUNE1, AKR1C2, LIF, S100A7, KDM5D, CCR5, RELB, CAPN7, AOPEP, ENO1, CORO1A, AUTS2, SFTPB, ACTA2, DIPK1A, ADA2,
LCP2, PFKP, TRAF1, ALDH3B1, EDN1, PRMT1, MAGEA4, ATF3, CXCL1, PALLD, PTHLH, SORL1, SLAMF7, PIK3CD, XPO7, ZMIZ2, RFC2, PSMB4, RGS1, CASC3, PLAG1, ADAMTS1, SMYD2, CDA, MUC16,
FSTL3, SCAMP1, PLAUR, SCD, POGK, ATP9A, ALOX5AP, TUBB, PRAME, KDM5B, NFYA, OXTR, TUBB2A, IDE, IL13RA2, OTULINL, TRIP6, TLK2, CARMIL1, CX3CL1, RHOA, LAMC2, HSP90B1, ASH2L, LYST,
IGBP1, SPRR1B, ITGB2, PDHA1, TCIM, WWC2, MAGEA12, HACD1, NR1D2, RPS4Y1, OPTN, PDZD2, GRAMD2B, DUSP22, AP1S2, ODAM, PRKCH, HSPG2, CD3D, KCNN4, TDP1, KRT16, NUP205, SORT1, PTGES,
SCD5, IL2RG, SNRPB, TMEM255A, EXOC5, PIP4K2A, TNFRSF12A, MAGEC2, TKTL1, PLAC8, RNF167, PLCB4, GOLGA3, ACAT2, CD2, RCAN1, TP63, MAGEA6, CXCL8, SVIL, CEBPD, MKNK1, KRT17, JPT2, CLNS1A,
NRN1, CXCL5, DEPP1, LRRN3, VWA8, MYO5A, KIT, KIFAP3, FAIM, SEMA3C, OGA, TAF9B, CSE1L, BAMBI, MAB21L1, LAIR2, ZNF410, KLF9, DEFB1, EYA2, MMP12, MAGEA1, FIS1, TGM2, YLPM1,
PSMD10, S100A2, PITRM1, MED1, TRIM16, ZIC1, BHLHE41, ENO2, RBPJ, CAV2, GNA13, OPHN1, ZNF318, IVNS1ABP, RFTN1, ELAVL1, IKBKE, SLC16A7, RRS1, DDX3Y, CALM3, EIF1AY, WDR7, SSX1, ACP6,
SERPINB6, COL7A1, MMP10, PAAF1, ATP10A, ARFIP2, HLA-DQA1, SLC6A14, AGTPBP1, CD70, GDI2, KRT6A, PER1, CTSZ, TESC, CD55, LAMB3, ATP2B4, CCL20, SRP72, IL32

Down-regulated or lower (245):
FBXL14, RGS13, ABHD3, MT1G, ATP2A3, CRISP3, CD36, LDOC1, SEMA6A, MB, TMT1A, GAS1, EIF5A, PCSK1N, COL10A1, PLSCR4, DMBT1, MS4A1, ADGRG2, SST, MAPK13, MT1E, SERPINA6, CTSH, SCGB2A1,
DENND2D, DPYSL2, SPON1, EREG, HSD17B2, NMU, TCEAL9, PDZK1, DNALI1, SECTM1, PTK2B, EZR, PDGFRA, APOD, TPD52L1, PTPN13, OLFML3, CLC, PEG3, SMC1A, TST, SPINK2, CD52, CAMK2N1, SERPINA3,
METRN, NOTCH2NLA, TNFAIP6, VAMP1, PXDN, GLB1L2, SPOCK1, BEX1, ADD3, PID1, PVALB, SCUBE2, THY1, CRIP1, SKAP2, SCRG1, CST6, AZGP1, SLC24A3, ZNF91, SLC15A2, SLC26A2, PCP4, TTYH1, PLAAT4,
TPSB2, SGK1, CDH11, KAZN, TFPI, TOB1, PKP2, TSPAN13, ADIRF, IL17RB, TFF3, ESR1, S100P, PRKAR2B, PPP1R3C, COL11A1, ENPP1, PRR15L, SLC1A1, CDC20, MGRN1, SCGB1D2, NDN, RAMP1, PPP3CA,
FKBP4, PAX5, DCPH1, TNNT1, PDGFD, SIKE1, MAP7, PSMB10, MT1F, ABCD3, SLC2A10, LGALS3, FBXO2, CCND2, WT1, CXCL14, SNAI2, RNASE1, RHOBTB3, VPREB3, NT5E, RTN2, CCK, CXCL12, KCNE4,
TMEM158, MT1HL1, FZD2, OAT, PELI1, PARM1, FGFR3, RBBP8, COL5A2, KIF1A, SERPINE2, BLNK, ABAT, AHR, BMP4, SLC30A1, DEPTOR, PRSS3, CDS1, IL1R1, PLCH1, TGIF1, PLEKHF2, NUDT9, TIMP1,
MT1M, SPARCL1, PDPK1, HOPX, SC5D, NPTX2, CCNG2, PDLIM5, KRAS, MT1H, EDN3, TPSAB1, RGS16, TMSB15A, SCGB2A2, VCAM1, ANPEP, CHRDL1, PUDP, HSPA2, RAPGEF5, GJA1, SLC38A1, HS2ST1, HAUS3,
MBOAT7, FGF13, PPL, PAPSS2, HMGCS1, DUSP6, STAT3, RET, CD320, PTGDS, STXBP2, CEACAM6, SH3BGRL, PRSS8, SEZ6L2, SCAND1, PFKM, HEPH, ANXA4, SYBU, NPY1R, SPON2, LEF1, SLC44A4, KRT8,
ISYNA1, CLU, EEF1A2, NPY, RASGRP2, CRISPLD2, PPP1R16B, ARHGAP29, DNAJA3, RGS4, ZFP36L1, ECM1, CILP, STK39, CPE, GULP1, PROM1, ZCCHC10, NRGN, FADS2, COMP, TBC1D9, MCFD2, LSM5, ARNT2,
DNAJC12, CRIP2, FRZB, NNMT, GPM6B, SLBP, EPHX1, TOR1A, PLCXD1, SCG2, CPB1, CA2, LXN, LAMP5, AKAP7, CHAC1, LMO2, BEX4, HBB, ANKRD10
